Organism: Mus musculus
Source: Enrichr library RNAseq Automatic GEO Signatures Mouse
Set type: genes differentially expressed between conditions of a GEO RNA-seq study

Up-regulated or higher (250):
Gpx3, Col27a1, Arrb2, Leng8, Chil3, Dnah12, Ms4a8a, Lox, Il1r1, Sptbn1, F10, Slc37a1, Ggact, Zdhhc17, Tbc1d1, Srpx2, F2rl1, Adamts15, Irag2, Gm8113, Ms4a6d, Arhgef40, Arhgap18, Tmem176a, Dennd3,
Tfec, Nrep, Mgat3, Abhd2, Lrrk1, Fndc3b, Atp6v0d2, Rflnb, Mfsd6l, Acox3, Jak2, Mfsd12, Ddhd1, Samd5, Dtx4, Col4a2, Mcoln2, Rgs16, Hsh2d, Col4a1, Il4ra, ADSS, Krt79, Krt19, Igf1,
Arhgap42, Sorl1, Epcam, Rhoc, Cx3cl1, Mapk9, Sigirr, Tgfbr1, Col5a1, Ankrd28, Itpripl2, H6pd, Timp1, Trem2, Itprid1, Pttg1ip, Adamts4, Nt5c2, Pde1b, Tnc, Maged1, Scarf2, Rab20, Fmnl3, Mboat1,
Cd63, Rab43, Col5a3, Crlf2, Adgrg2, Cbx7, Ifngr1, Brinp3, Itpripl1, Rab4b, Krt18, Smim45, 9130008F23Rik, Muc21, Irs1, Msx3, Fes, Gm11800, Leprot, Ptpro, Ccl19-ps4, Pgap1, Sparc, Camk4, Glb1l2,
Olfml2b, Ilk, Tmed4, Vmn1r-ps128, Pkp2, Cyp26a1, Celsr3, Tmem268, Spata31f1a, Chpf, Tnfsf11, Col1a1, B3gnt7, Ednra, Ptpn18, Psca, Per2, Ccdc68, Spp1, Stx7, Rasa3, Man2b1, Mybpc3, Gpr158, Ighv1-81,
Tes, Tmem86a, Ltbp2, Tspan4, Cln3, Cyp1b1, Sirpb1c, Apoe, Napsa, Fcgr2b, Camkk2, Hk3, Slc17a9, Mfge8, Loxl3, Gm28778, Anxa3, Agtrap, Gm20605, Ahr, Cyba, Soat1, Rasl10b, Cd300lf, F7,
Psap, Nt5e, Rara, Fcrlb, Rab27a, Mlxip, Atp13a2, Tmem176b, Ccn4, Dclk1, Agfg2, Dcbld2, Ttyh3, Ltbp4, H2ac1, Cd38, Pkn1, Lrch4, Sgsm3, Wdr72, Lrrc26, Dbx2, Iqsec1, Adam9, Serpina3g,
Nupr1, Kcnq1, Eif2ak4, Dip2c, Pde3b, Tmem171, Bcat1, Jade2, Nfkbie, Krt8, Mdfic, Pakap, Gsr, Clu, Sema6b, Ighv1-64, Nfasc, Ca5b, Fkbp5, Gabbr1, Garnl3, Rap1gap2, A2m, Cnn3, Ubd,
Adamdec1, Prickle1, Lilrb4a, Alcam, Neu1, Mertk, Ctss, Gcnt1, Ccnd1, Acsl4, Asah1, Mgat4a, Col1a2, Patz1, Dhrs3, Adamts9, Parva, Ssh1, Spon1, Meis2, Gns, Rnf180, Rph3al, Brinp1, Rtn4rl2,
Adamts12, Cdh11, Spata31f3, Nudt16, Hp, Bdkrb1, Gab2, Dab2, Cacna1i, Man2a1, Calcb, Fbn2, Dok2, Cd200r1, Mab21l1, Thbs2, Socs2, Pla2g7, Npy4r, Glrp1, Cers2, Nek6, C1qtnf6, Nrp2, Kcnn4

Down-regulated or lower (250):
Fam25a, Trnp1, Them5, Gja1, Lce3c, Tmprss4, Pard6g, Uchl3, Krtdap, Trim29, Ugt1a6b, Dnajb1, Ggt6, Cysrt1, Vsig10l, Prom2, Abhd5, Gstm1, Tfap2c, Serpinb5, Adrb2, Sbsn, Tmem40, Tmem79, Dsc3,
Gm94, Gm7361, Hcar2, Cnfn, Krt5, Dpp3, Snapc1, Fabp5, Septin8, Pa2g4, Spink5, Dsp, Stap2, Gltp, Mocos, Higd1a, Tsc22d2, Sprr2j-ps, Rdh12, Clasp1, S100a14, Gba1, Tlcd3a, H3f3c, Klk10,
Dgki, Klk14, Leo1, IL1F9, Atp13a4, Ephx3, Bpifc, Dlx3, Trex2, Cdh4, Krt14, Otop2, Antxr1, Sprr1b, Oas1e, Sack1b, Plbd1, Arhgef4, Tdh, Gcat, Ell2, Bmp2k, Cdsn, Dgat2, Blmh,
Dynll1, Rfng, Ugcg, Gm5414, Rab24, Lhfpl1, Tiam1, Sprr5, Daam1, Kctd11, Gjb2, Pla2g4d, Gna15, Nudt11, Rnf39, Vsig8, Rapgefl1, Tmprss13, Rnf222, Adrm1b, Micall1, Metrnl, Rps6kb2, Klk11, Ccdc13,
Wnt4, Dsc1, Tuba1c, Perp, Zfp185, Sack1g, Aldh3b3, Bnip3l, Ptbp3, Phyhip, Jup, Csta3, Krt6a, Hsdl2, Srms, Abca12, 1700025G04Rik, Tubb2a, Trpv3, Sprr2k, Il12b, Rxra, Sh3rf2, Txndc17, Adgrf2,
Sdr9c7, Hprt1, Top1, Pnpla1, Krt16, Pinlyp, Nipal4, Zfp750, Nab1, Tyro3, Mreg, Gpsm1, Grm4, Gm8778, Csta1, Sfn, Kcnh1, Pla2g4f, Epgn, Ltb4r2, Cpa4, Glrx, Gstp1, Ptk6, Nucb2,
Snai2, Lypd3, Septin5, Zdhhc13, Ugt1a2, Tomm7, Pfkp, Fam81a, Mapkbp1, Dstn, Map2, Sack1c, Lrrc4, Cers3, Mpzl2, Cemip, Oplah, Mroh6, Polr3g, Grhl1, Aldh3b2, Mfap3l, H60c, Bcl11b, Atp6v0a4,
Gpr160, Pla2g4e, Hr, Pkp1, Myo5b, Igsf3, Lce3d, Klk12, Tent5b, Lpin3, Nkpd1, Grip1, Ppp2r2c, Dsg1b, Aadacl2, Slc27a4, Hif1a, Pkp3, Pla2g4b, Arpp19, Acer1, Ces2f, Hs3st6, Sh3pxd2a, Il36a,
Krt6b, Inka2, Rab25, Wdtc1, Plcd1, Elmod1, Plekhn1, Ca13, Coxfa4l2, Hagh, Sox7, Prxl2b, Pglyrp3, Rpl36a, Kank1, Dsc2, Rubcn, Alox12b, Endou, Csnk1a1, Efna3, Lpin2, Ppfia3, Elovl1, Cyp4f39,
Pof1b, Naa15, Dsg1a, Fam162a, Dlx5, Slitrk5, Glyat, Prdx1, Rnf225, Gjb6, Elovl4, Efs, Aloxe3, Gstp2, Ovol1, Bicd2, Clxn, Ly6m, D16Ertd472e, Cfap263, Prxl2a, Ywhag, Cst6, Gramd1c, Gm5478

Gene list: Ptpro Escc Tumoral Transcriptomes GSE120688 1
Study: GSE120688
